CPC011 MCF7 24H-trichostatin a-10.0
Homo sapiens, Enrichr library LINCS L1000 Chem Pert

Set type: genes differentially expressed after treatment with a drug or compound
Resource: https://clue.io/

Up-regulated or higher (169):
FBXO24, NCR3, CPNE3, CREM, GALR2, ATP6V0A2, CDS2, GADD45A, GTF2H3, ANP32A, FYN, CFAP298, NOTCH1, IFT122, TAF7L, DTL, CACNA1D, EPHA3, BAP1, CLASP2, BAIAP3, GP9, CASQ2, CLU, BBX,
CLDN18, NOX4, MAP3K4, ZNF287, GNAI3, ATRX, UTP25, B3GALT4, CD38, NEU2, VWA7, FAS, CCND2, SLC35B1, CRH, LST1, AURKA, GUCY1B2, GRN, ZWILCH, CHERP, ADIPOR2, MCOLN1, PTK2B, APBB2,
CNPPD1, ABCD3, NR2F6, CCNA1, IQGAP1, ELP4, EN2, FRS2, ST3GAL6, BAX, MAP2K2, GSC2, MEIS3P1, FBXL14, ANKRA2, ARHGEF18, GRK6, ECEL1, PACSIN3, FBXW10B, IL6ST, GUCY1B1, EEF1D, RMC1, INPP5D,
DPM2, GTF2E2, NXT1, ABCF3, C2CD2L, GNAI2, BCL2, ITGB3, CLPX, DHRS12, APPBP2, RIPOR1, CTSS, SSBP2, CD1B, GRM1, CEP85, ACAT2, CD3E, BTN2A2, DNAJB1, HERC6, CDKN2A, SPP1, SMYD3,
VCAM1, GULP1, GNA11, PRPF18, BEST2, TIMP2, ADCYAP1, APIP, ITGB4, ZNF816, AMDHD2, ENSA, CDK10, CFH, KCNF1, BTD, TSPOAP1, NBR1, DDX52, DSG2, EI24, KRT5, ST7, HMGXB4, MTMR7,
ABAT, AQP1, ABCC6, ANGPTL2, DPT, ANGPT2, ADAM23, SNHG20, EDEM3, DR1, ALAS1, ARHGAP28, DST, PNLIPRP2, COPS8, CCNC, SMC1A, CEP68, CHML, MIA2, COL1A1, HSPH1, SLC17A7, CMPK1, MELK,
ATP6AP2, ADAM22, CALU, ABCB6, ITFG1, RARB, CACNA1F, NOP14-AS1, COPS7B, CA12, CPNE6, TRIM38, RAB3GAP2, CEP57, CAPN1, CCNA2, HCG4B, ZNF586, RC3H2

Down-regulated or lower (150):
HADH, MOG, MYL9, APOBEC3G, AGK, AAK1, NTRK2, HLA-DMA, AMD1, CASP10, TMCO1, IKZF1, GPR37L1, COA1, RFX5, WBP1L, CAD, EMX1, CLCNKB, B3GNT3, PLK1, ATP9A, POLR1HASP, GRIN1, P3H2,
ZNHIT1, FBXO11, COL4A3, MACF1, CTRL, CGA, UTP25, TRAPPC6A, CLINT1, CD3G, EHMT1, ASCL1, CFAP68, ALDOC, INF2, FRMPD1, ADAMTS6, SHB, ATP6V1D, BMP5, OXA1L, GLOD4, CENPN, IGF2R, CD44,
GAR1, ZNF84, NPRL3, DCAF7, DGCR6L, DBP, AASDHPPT, SH2D3A, ATP2C1, ADGRE3, CLCA1, DUSP4, LRCH1, FUBP1, NR3C1, EBP, AKAP13, SMNDC1, CACYBP, CD4, ATP2A3, ADGRB1, TOX4, CCHCR1, KRT4,
ARL6IP4, POLG2, JPT2, CAPZB, ZNF93, STAT5B, CAPNS1, GABRR2, CHD3, ZRSR2, CACNG2, RB1, FKBP1A, HLA-DRA, ASMT, ZP2, HR44, ARID4B, ACO2, DDX43, BGN, ELK4, PRNP, CD207, RRN3P1,
AP1M2, TCERG1, ZNRF4, CDKN1A, FBRS, CHL1, NPAS2, DIPK2B, KCND3, BICD2, C2CD2, POP4, MSH6, ITGA2B, FUT9, LINC01565, CCL5, CYLD, GAPDH, FBLN2, GPR161, ADD3, UBE3C, POLD4, DSP,
DEGS1, RPAP1, SLC25A46, CDC14A, FRZB, ADSL, PHGDH, USP14, TAF6, NQO2, ZC2HC1C, AFF1, CCDC93, NOC2L, EFCAB14, BAHD1, TOP2A, ZPBP, GNPAT, AQP9, ZNF839, DAXX, ADAMTS8, B3GALT1, MNAT1
